Organism: Homo sapiens
Source: Harmonizome dataset NIBR DRUG-seq U2OS MoA Box Gene Expression Profiles
Set type: drug perturbation
Association: gene-drug perturbation associations by differential expression of gene following drug perturbation
Measurement: gene expression by RNA-seq

Increased expression (2):
- ENAM (enamelin)
- MIPEP (mitochondrial intermediate peptidase)

Decreased expression (4):
CALM2, MTMR12, PLAC8, HYAL3

Gene set: AC-36-FB52_1uM
Dose=1uM, (5R,8S)-7-[(2S)-2-[[(2S)-2-cyclohexyl-2-[[(2R)-1-propan-2-ylpiperidine-2-carbonyl]amino]acetyl]amino]-3,3-dimethylbutanoyl]-N-[(3S)-1-(cyclopropylamino)-1,2-dioxohexan-3-yl]-10,10-dimethyl-7-azadispiro[3.0.45.14]decane-8-carboxamide (Novartis, 25260326)
Link: https://pubchem.ncbi.nlm.nih.gov/compound/25260326
